Gene set: CPC012 HT29 6H-BRD-K00816165-10.0
Species: Homo sapiens
Database: Enrichr library LINCS L1000 Chem Pert
Set type: genes differentially expressed after treatment with a drug or compound
Resource: https://clue.io/

Up-regulated or higher (10):
RPL31, EPS8L1, PTMA, BNIP3, NQO1, FOXM1, ABCC3, HEG1, CAPZA2, LDHC

Down-regulated or lower (23):
ALG12 ARHGAP25 BBIP1 CAPN10 CD80 CDC14B CEP68 CLU DHRS2 EIF3A ENPP1 ENSA ERG28 KDM4B KXD1 MIA2 PCDH1 PPFIBP2 PTPN21 RFC2 SMC3 ZSCAN18 ZSCAN2
